# Buflomedil-615 mg/kg in CMC-Rat-Heart-3d

Organism: Rattus norvegicus
Source: Enrichr library DrugMatrix
Set type: genes differentially expressed in rat or human cells and tissues after a compound
Resource: https://ntp.niehs.nih.gov/drugmatrix/

Up-regulated or higher (295):
Abra, Acaa2, Acadl, Acadvl, Acat1, Ackr3, Acss2, Acta1, Acta2, Adam15, Adamts1, Adprhl1, Aifm1, Akap17a, Alas1, Amfr, Anapc11, Anxa5, Aoc3, Apoe, Apol9a, Aqp7, Arl1, Atf3, Atp5f1a,
Atp5f1c, Atp5f1d, Atp5mc1, Atp5mf, Atp5po, Baz1b, Bhlhe41, Bola1, Btg2, Bzw2, C1qb, Cavin3, Ccdc141, Ccdc47, Ccn3, Cd74, Cdk19, Cebpd, Chd7, Chpf, Cic, Cisd3, Clic5, Clu, Cmbl,
Cnn1, Cog2, Col6a1, Col6a3, Cops6, Cops9, Coq10a, Coq7, Cox17, Cox6a2, Cox7b, Cox8b, Crat, Cryab, Csrp3, Dapk1, Dcn, Dcph1, Decr1, Depp1, Dgcr6, Dlc1, Dpagt1, Dusp2, Dync1li2,
Eef1b2, Eef2, Ehd1, Ehd2, Eif3g, Eif3h, Eif4ebp1, Eif5, Eln, Etfb, Fabp4, Fahd2a, Fam162a, Fbxw5, Fgf9, Fkbp5, Flna, Fmc1, Fos, Fundc1, Gbe1, Gda, Gfpt2, Glul, Gpc1,
Grpel1, Habp4, Herpud1, Hhatl, Hmgb1, Hmgn1, Hspa5, Hspa8, Hspb6, Hspb7, Htra3, Hypk, Id1, Id3, Ier2, Ifrd1, Isyna1, Itga8, Itgb1bp2, Ivd, Jun, Junb, Kcna2, Klc1, Klf4,
Klf6, Lamb1, Lamp1, Lamtor2, Lamtor4, Ldaf1, Ldhb, Lgals1, Lgals3, Lmcd1, Lmod2, LOC100125365, LOC690109, Lrp1, Lrpprc, Luc7l2, Lypla1, Manf, Map1b, Map2k5, Mfge8, Mgp, Mif, Mmp14, Mrpl16,
Mrpl30, Mrpl41, Mrpl42, Mrps11, Mrps25, Mrps28, Mrps35, Mybpc3, Myh11, Myl3, Nap1l4, Ndufa10l1, Ndufa3, Ndufa5, Ndufaf3, Ndufb7, Ndufs6, Ndufs7, Ndufv2, Nfib, Nipsnap1, Nisch, Nme2, Nomo1, Nptn,
Nrbp2, Nudt4, Nupr1, Obscn, P4ha2, Park7, Pck1, Pde4b, Pde4dip, Pdk4, Pdlim1, Pdlim3, Pdp1, Pecr, Penk, Per1, Phldb1, Plcg1, Plec, Pmpca, Pnpla2, Pofut2, Ppp2cb, Prkar1a, Prodh1,
Prph, Psma2, Psma4, Psmb3, Psmb4, Psmc4, Psmd11, Psmd4, Ptgis, Ptp4a3, Pts, Pxmp2, Qki, Ramp2, Ran, Rarres2, Rbm10, Rd3l, Rere, Retsat, Rgs2, Rnase4, Rpl23, Rpl29, Rpl32,
Rpl35a, Rpl6, Rps10, Rps11, Rps15, Rps17, Rps19, Rps20, Rps3a, Rps5, Rps6, Rps8, Rrad, Rrbp1, Rsrc2, Samm50, Sdhb, Sds, Serping1, Sertad1, Sgcb, Sik1, Slc25a30, Sln, Smad5,
Smap2, Snrnp200, Snx33, Son, Sparc, Spop, St3gal5, Stat3, Stx4, Tagln, Tagln2, Tarbp2, Tbca, Tcea3, Tcp1, Tgm2, Tgoln2, Timp2, Tmem204, Tmem38a, Tnfrsf12a, Tnni3, Tns1, Tpm1, Trak2,
Trim72, Tsc22d1, Unc45a, Uqcc2, Uqcrh, Use1, Vegfa, Vps25, Vps4a, Wbp1l, Wbp2, Wdr1, Wdr18, Wdr83os, Xirp1, Ybx1, Ypel3, Zeb1, Zfp36, Zfp36l1

Down-regulated or lower (305):
Acad8, Acadm, Acsl1, Actn2, Actr10, Auh, Akr1c14, Akt1, Alas2, Alox15, Ankrd13c, Apln, Apoo, Araf, Arf4, Arhgap21, Arhgdib, Asic3, Atad1, Atp1b1, Atp5mc2, Atp5mc3, Atp5pb, Atp6v1a, Azi2,
Babam2, Bag3, Bckdk, Bmal1, Bola3, Bpgm, Bpnt1, Bri3, Bsg, Btbd1, Bzw1, C1qa, C1qbp, Ca3, Calm2, Calm3, Canx, Casq2, Cav1, Cavin1, Cavin2, Ccdc43, Ccn2, Ccnd2, Ccni,
Cd36, Cd48, Cd53, Cd63, Cdc42, Cdkn2c, Chchd3, Churc1, Ciapin1, Cisd1, Ckap5, Ckm, Col4a1, Col4a5, Col5a3, Copa, Copz1, Cox5a, Cs, Ctbp1, Cyb5b, Cycs, Ddx6, Dek, Dennd5a,
Derl1, Desi2, Dlat, Dmac1, Dram2, Dsp, Dstn, Dyrk2, Echs1, Egln1, Egln3, Ehd4, Eif2s3, Fam174a, Fbh1, Fech, Fermt2, Fhl1, Fhl2, Fkbp1a, Fth1, G0s2, Gadd45a, Gdi2, Gfm1,
Gja1, Glod5, Gnai3, Golga7, Gpx3, Hacd1, Hacd2, Hadh, Hadhb, Hdgfl2, Hfe, Hibadh, Hltf, Hmga2, Hnrnpa1, Hnrnpk, Hnrnpm, Hopx, Hprt1, Hspe1, Idh3g, Igfbp5, Immt, Itm2c, Jam2,
Kcnj8, Kgd4, Kiaa1191, Klhl41, Kmt2b, Lamtor3, Laptm4b, Ldb3, Ldha, Ldhal1, Lias, Ltbp4, Maf1, Maged2, Marcks, Mccc1, Mcee, Mdh1, Mdh2, Mef2a, Micos10, Mims1, Mlip, Morc3, Mpc1,
Mrfap1, Mrpl15, Mrps24, Mrps33, Mrps7, Mtch2, Mtm1, Mtus1, Myadm, Myo1b, Napa, Ndrg4, Ndufb11, Ndufb5, Ndufb8, Nedd4, Nek7, Nexn, Nid2, Nit2, Nlgn2, Nnt, Npm1, Npy, Ola1,
P4hb, Pabir1, Pacsin2, Pcmtd2, Pdcd6ip, Pdia3, Pdk1, Pfdn5, Pfkm, Pgam1, Pgap6, Pgk1, Pgm2, Phb2, Phpt1, Pla2g5, Plpbp, Plpp3, Pnrc1, Pnrc2, Pole4, Popdc1, Popdc2, Ppa1, Ppif,
Ppm1a, Ppm1b, Ppp1cb, Ppp1cc, Ppp1r3c, Ppp2ca, Ppp2r1b, Ppp4r1, Prdx1, Prdx2, Prkar2a, Prkra, Prps1, Psma1, Psma6, Psmb7, Psme1, Pyroxd2, Rab11a, Rab12, Rab5if, Rack1, Rcan2, Rheb, Rhoa,
Rnf139, Rock2, Rpl10, Rpl10a, Rpsa, Rsad2, Rtl8a, Schip1, Scn7a, Sdcbp, Sdhd, Sec11a, Selenof, Selenop, Sert1, Sh3bgr, Slain2, Slc16a1, Slc25a3, Slc2a4, Slc38a2, Smpd1, Snapin, Snrnp27, Snw1,
Snx3, Snx5, Sod2, Sparcl1, Spcs3, Spink8, Srsf5, Stard7, Stmn1, Strn4, Sub1, Suclg1, Swi5, Sypl1, Tacr1, Tceal9, Tfrc, Timm17a, Timm21, Timm23, Timm8a1, Tjp1, Tmcc2, Tmed2, Tmed7,
Tmem14c, Tnni3k, Tpm4, Tppp3, Tpt1, Tram1, Tsc22d4, Tsen34, Tspan12, Tspan3, Ttyh3, Tuba1b, Tubb5, Txn1, Txnip, Tyrobp, Ube2b, Ube2g2, Ucp1, Ugp2, Uqcrc2, Usp14, Vcf1, Vdac2, Vdac3,
Vps29, Wdr13, Wls, Ybx3, Ywhah
